Organism: Homo sapiens
Source: Enrichr library LINCS L1000 Chem Pert
Set type: genes differentially expressed after treatment with a drug or compound
Resource: https://clue.io/

Up-regulated or higher (82):
AAK1, ABCC6, ABCC8, ACKR4, ADH5, ALDH3A2, ALMS1, ANKRA2, APEH, ASRGL1, ATAD2, ATN1, ATOSB, ATP2A3, ATP6V0C, B9D2, BTF3P11, C1orf56, CASKIN2, CCZ1, CD81, CDC14A, CHD7, CLCNKB, CLN3,
COG2, DMWD, DNAJC6, DNTTIP2, DTL, DYNC2LI1, ELK4, EP300, ERG, FASTKD1, FOXM1, GAR1, GDI2, GNPAT, GRID2, GUF1, H3C11, HNRNPA3, IGFBP1, IGFBP2, IGHM, IGLV6-57, IL27RA, ITCH, ITGA8,
JMJD7, JUN, KERA, L1CAM, LINC00472, MAIP1, MAPK14, NPR2, NQO2, NR0B1, NR0B2, PAX8, PGM1, PKIG, POLD4, POLR2K, PRDM5, PSMD10, PTGDR, RAB13, RSU1, SHTN1, SLC27A3, ST8SIA3, STX1A,
TJAP1, TRIB1, TRPM3, ZNF10, ZNF821, ZNF83, ZNF862

Down-regulated or lower (65):
- ASB4 (ankyrin repeat and SOCS box containing 4)
- DGCR6L (DiGeorge syndrome critical region gene 6 like)
- MOG (myelin oligodendrocyte glycoprotein)
- OXCT1 (3-oxoacid CoA-transferase 1)
- CA4 (carbonic anhydrase 4)
- CD58 (CD58 molecule)
- COA1 (cytochrome c oxidase assembly factor 1)
- NR2F6 (nuclear receptor subfamily 2 group F member 6)
- PMP22 (peripheral myelin protein 22)
- ARMH3 (armadillo like helical domain containing 3)
- BIRC2 (baculoviral IAP repeat containing 2)
- CREB3L1 (cAMP responsive element binding protein 3 like 1)
- FNDC3A (fibronectin type III domain containing 3A)
- KCNJ13 (potassium inwardly rectifying channel subfamily J member 13)
- CLCA2 (chloride channel accessory 2)
- PNLIPRP2 (pancreatic lipase related protein 2 (gene/pseudogene))
- ATP5MJ (ATP synthase membrane subunit j)
- GPATCH3 (G-patch domain containing 3)
- ATP11B (ATPase phospholipid transporting 11B (putative))
- GATA3 (GATA binding protein 3)
- ECEL1 (endothelin converting enzyme like 1)
- NRAS (NRAS proto-oncogene, GTPase)
- IDS (iduronate 2-sulfatase)
- SUGCT (succinyl-CoA:glutarate-CoA transferase)
- RACK1 (receptor for activated C kinase 1)
- CAPN9 (calpain 9)
- CDC42 (cell division cycle 42)
- ANXA7 (annexin A7)
- CAPN10 (calpain 10)
- MAP2K2 (mitogen-activated protein kinase kinase 2)
- ITGB3 (integrin subunit beta 3)
- CTSE (cathepsin E)
- TFDP1 (transcription factor Dp-1)
- SEC61A2 (SEC61 translocon subunit alpha 2)
- PMPCA (peptidase, mitochondrial processing subunit alpha)
- TLCD3A (TLC domain containing 3A)
- MTERF3 (mitochondrial transcription termination factor 3)
- APOBEC3A (apolipoprotein B mRNA editing enzyme catalytic subunit 3A)
- SNTB2 (syntrophin beta 2)
- AIF1 (allograft inflammatory factor 1)
- C2 (complement C2)
- ADAM17 (ADAM metallopeptidase domain 17)
- CDKL3 (cyclin dependent kinase like 3)
- AGPAT1 (1-acylglycerol-3-phosphate O-acyltransferase 1)
- BTN3A1 (butyrophilin subfamily 3 member A1)
- C2CD2 (C2 calcium dependent domain containing 2)
- CALY (calcyon neuron specific vesicular protein)
- P2RY13 (purinergic receptor P2Y13)
- GNAI2 (G protein subunit alpha i2)
- NPBWR2 (neuropeptides B and W receptor 2)
- ARL6IP4 (ARF like GTPase 6 interacting protein 4)
- HESX1 (HESX homeobox 1)
- CCNA2 (cyclin A2)
- PIN1 (peptidylprolyl cis/trans isomerase, NIMA-interacting 1)
- EPS8 (EGFR pathway substrate 8, signaling adaptor)
- ATP6V0E1 (ATPase H+ transporting V0 subunit e1)
- NUBP2 (NUBP iron-sulfur cluster assembly factor 2, cytosolic)
- PYGL (glycogen phosphorylase L)
- BRCA1 (BRCA1 DNA repair associated)
- CDK10 (cyclin dependent kinase 10)
- ANKRD2 (ankyrin repeat domain 2)
- ATP2A3 (ATPase sarcoplasmic/endoplasmic reticulum Ca2+ transporting 3)
- DUSP7 (dual specificity phosphatase 7)
- HSPA13 (heat shock protein family A (Hsp70) member 13)
- PGRMC1 (progesterone receptor membrane component 1)

Set: CPC006 PL21 6H-sb 216763-10.0
